Set: LJP008 HA1E 24H-sirolimus-10
Species: Homo sapiens
Database: Enrichr library LINCS L1000 Chem Pert
Set type: genes differentially expressed after treatment with a drug or compound
Resource: https://clue.io/

Up-regulated or higher (43):
ABAT ADAM10 AGT ALDH1A3 ATP9A CACNA2D2 CALM3 CD9 CD93 CDKN1A CKB DKK1 DLK1 EDN1 EFEMP1 EFNA1 EMP1 F2RL1 FHL1 H4C3 HEY1 ID4 JAM3 KIT MFAP5
MXRA7 NEDD9 NID1 NSG1 PCP4 PECAM1 PEG10 PLCB1 PNKP POSTN RASGRP1 RPS6KA5 SERPINA3 SORBS2 SULF1 TIMP3 TMSB15A TUBB2B

Down-regulated or lower (54):
ADAM28 AK4 AKR1B1 ALDOC AMMECR1 AOC1 ASNS BASP1 BHLHE41 BNIP3 CAST CCDC92 COXFA4L2 CXCL8 CXCL9 DDIT4 DMTF1 DST ENO2 FAM162A GALNT14 HK2 LIMCH1 LOC100505650 NEFH
P4HA1 PAX8 PGK1 PGM1 PLAU PLOD2 POLR3G PRPF4 PTGDS PTGER4 PVALB RAI14 RARRES1 SCD SCGB1D2 SLC16A3 SLC2A1 SLC35F2 SLC7A5 SPAG4 SRGN SYNGR2 TCN1 TFRC TIMP4
TNC TRIB2 VLDLR ZNF274
